Organism: Homo sapiens
Source: CM4AI KOLF21J CRISPRi Gene Perturbation Atlas, Harmonizome

Up-regulated genes (242):
AADACL3, ABCA6, ACKR2, ACOT1, ADAMTSL5, ADAT3, ADGRL4, AGTR1, ANKK1, AP1B1, APOC4, APOD, AQP1, AQP4, ARHGEF15, ARR3, ASB2, ASPA, ATP5PD, AURKB, AVPR1B, BDKRB2, BMP3, BOLA2, BTLA,
CA5A, CACNG2, CALHM1, CANX, CASQ2, CATSPER3, CCDC124, CD300A, CDCA7L, CEL, CELA1, CELA2A, CFAP107, CHPF, CHRDL2, CIB1, CIMIP6, CKM, CLDN16, CLDN9, CNTFR, COIL, CPLX3, CTSF, CXCL16,
CXCR6, CYP4B1, CYP4F12, DBH, DCTPP1, DDN, DDX4, DEFB107B, DHRSX, DMP1, DMTF1, DNAJC5G, DPPA3, DSTN, DUSP16, EIF4E1B, ELFN2, ELOVL3, EME1, EOMES, EPHX2, EPO, ERF, EVI2A, EVPL,
FFAR4, FGD2, FGR, FMR1, FOLR1, FOXP3, FUT6, FYCO1, GALP, GARIN1A, GATA4, GBP3, GBP4, GCM1, GFUS, GIMAP4, GLYAT, GOLGA6L2, GPR22, GSDMA, H2BW1, H3C8, HBB, HDC, HEMK1,
HERC2, HNF1A, HSDL2, IGFBP1, IL9R, ITGA8, JARID2, KCNH3, KCNK7, KIAA1217, KIF19, KLK3, KLRK1, LHX5, LILRB3, LOC114841035, LOC124900192, LPO, LRIG3, MAG, MAGEB1, MARCOL, MARF1, METTL21A, MIA,
MRLN, MRPS26, MRPS28, MTMR9, MYO1G, NCAPG, NCCRP1, NDRG1, NDUFA10, NFIX, NLRC3, NMUR1, NTSR2, OLFML1, OLIG3, OR2J2, OR2T10, OR52E5, OR52N2, ORM2, OXER1, P2RY6, PACSIN2, PAX3, PAX5,
PAX6, PCDHB6, PCDHGA2, PF4V1, PHOSPHO1, PITX2, PITX3, PLA2G1B, PLEKHJ1, PML, PPP1R3C, PRKAG3, PRSS37, PSME3, PTGDR, PTP4A1, PXT1, QRFP, RAMP1, RASGRP3, RBP4, RFX6, RGS10, ROPN1L, S100A9,
SBSN, SCN7A, SCRT2, SELPLG, SERPINA11, SERPINB3, SERPIND1, SETDB2, SETSIP, SI, SIX6, SLC13A2, SLC22A16, SLC4A1, SLC52A1, SLC6A17, SLFN11, SLX1A, SMIM22, SMIM40, SORD, SPDYC, SPEM1, SPRTN, STMND1,
STX11, SUB1, SULT6B1, SUN2, TAF9B, TAFA3, TAS2R1, TBL2, TCAF2, TEKT1, TEX101, TH, TMEM271, TMEM275, TMEM278, TMPRSS11D, TMPRSS13, TNFAIP3, TNFRSF11B, TOM1, TPPP, TPX2, TRIM29, TRIM31, TRIM7,
TSHZ1, TSR3, TSSK4, TUBB8, TXNL1, UBE2NL, UBQLN1, VCX3A, VILL, WFDC10A, WNT5B, ZAR1, ZC3HAV1L, ZNF433, ZNF556, ZP1, ZP2

Silenced gene: ZNF445
